Organism: Homo sapiens
Source: Enrichr library L1000 Kinase and GPCR Perturbations
Set type: genes differentially expressed after knockdown, knockout, mutation or overexpression of the named gene
Resource: https://clue.io/

Up-regulated or higher (300):
POU2F2, YY2, IRF4, ARL15, FFAR3, MAU2, NTRK3, SLC7A4, ANKRD40CL, CSPP1, MSI1, CAT, DUX4L8, CHRNA10, SIX6, MAPK4, MGC2889, IRAK3, IFNA2, KCTD17, TRMT44, B4GALT1, MC3R, IL12A, FSCN2,
MYBBP1A, HCG4B, PCDHGA9, THRA, TMEM8B, FGF16, RIMS1, FAM90A1, ANKRD36BP2, ST8SIA3, KLHL35, FCAR, MGAT3, NEU2, POU3F3, OR7C1, RGS6, ACOX3, OXCT2, JAK3, CDADC1, ADGRL2, KIF25-AS1, ZNF471, ARHGAP6,
NPAP1, INHBC, SIGLEC8, KCNB2, CDK3, TAF1, TAF9B, PLCH2, RIMS2, LOC100294145, SNAPC4, ONECUT1, MTMR10, SOHLH2, GABRR1, HERC2P3, DRD2, LINC02249, SSPN, SHOX, PCDH11X, RPS17, SLC22A13, DCAKD, PARP8,
PHIP, ACIN1, FETUB, VWA7, GAPDHS, RALYL, SURF1, OTOF, MAL, SLC2A4, IAPP, ATG4B, CNOT4, GAD2, THPO, TUBB7P, LINC01587, ATP8B3, PROP1, COQ9, NCLN, SSTR4, GAPDH, H3C12, OR10H3,
PIK3CD, ATF3, RANBP3, OR1E1, TAF13, USP2, DKFZP434C153, LYPLA2, CTSZ, MUS81, DRD1, OR7A10, ANGPTL8, CDH9, CRYBA4, DCC, FGFR2, ZNF695, OPRD1, POLG, GPR75, PDYN, PRPF31, A4GNT, DEPDC5,
ZNF550, RORB, TRPM1, ZNF287, CACNA1G, TAC3, ZNF302, CCT8L2, SP2, MEF2A, TRIP11, TAF7L, SRRT, ZKSCAN5, SUV39H2, MCF2L-AS1, ZNF225, RPL35A, JUNB, PVT1, ZNF614, SENP5, TRAPPC13, TXNL4B, RREB1,
ADARB2, CHRNB4, USP53, PIGZ, DOP1B, LGALS13, PRX, BORCS6, ZBTB43, RAPGEF4, HCRTR2, IGSF9B, ZCCHC14, ADRA1D, AKAP13, ZIM2, GHSR, KHSRP, HHLA1, PPRC1, SOX18, GUCY1A2, CLSPN, EEF1A1, FJX1,
MMACHC, GCNT4, NXN, NRIP2, KRTAP2-4, MAGEB1, MIER2, PBOV1, SNX13, KNL1, MED12, OR11A1, OR7E19P, BRD3, NLRP3, GPR12, RAB33B, LOC100287387, DDX4, KIF26B, GFRA2, SP100, OR2J2, MORN1, TBR1,
CAPN11, ASMTL-AS1, MTOR, KRT83, IFNA1, ZNF749, SPATA31F2P, SLC9A3, SEMA6A, UBE3A, CRTAC1, EPM2A, STX6, ANP32CP, GAB1, ACTG1, CCR8, KCNJ5, BAZ2A, CRHR1, PPBPP2, ARPIN, HCN2, LPL, TAS2R16,
AANAT, IFT54, CDK13, ADAM3A, GCM1, TMPRSS5, OR6A2, H2BC11, KCNA10, AIPL1, APC2, TCEAL4, PLAAT2, DIO2, PLLP, POLH, SELL, DUSP9, GRM5, NEK4, TDRD1, TRPV5, KDM5A, PSKH1, LATS1,
RUNX1, ARSD, KRT19P2, KRT35, CHRM4, RRN3P1, CSNK1D, PDE12, LOC100508797, SAA3P, NBR2, SKIC8, HTR2C, KCNK13, QSER1, CDH8, GRK4, ERN1, NUDC, OPRPN, ZNF835, MED25, TRHR, DNAJC28, TAS2R13,
IQCE, DMC1, CAMK1G, CHMP7, GNRH2, SLC25A30, MTF2, PDHA1, ZNF79, OR2F2, HCG9, RGS12, BTBD18, RBM6, KLHL28, CSNK1E, SLC18A3, DYRK1A, TCOF1, H2BC13, PPARA, MEAF6, ANKS1B, ERICH1, MTNAP1

Down-regulated or lower (300):
RPN1, MNX1, IGFALS, PDIA6, BUB1, LSM3, ASAP3, PSMB6, USP49, MYNN, KCNK7, MRPS16, RAB3IL1, RPS29, RPL15, C19orf53, MED8, ARMC8, ROBO4, NDUFB1, TBXAS1, CNGB3, RPS2P45, WNT6, RUNX2,
RNH1, FGF17, TINF2, CCDC86, ENOX2, CDKN2D, COTL1, EMC9, SPAG7, TCP10L3, CPA2, ARL1, CHRD, TBX10, RHEB, MAGEA11, CSRP1, PSMC3IP, LYN, MICU1, PACS2, CACNA1S, P2RY6, EIF5A2, IL5RA,
ELOVL1, DKFZP434A062, MYH15, POLR2C, BECN1, GALK2, KCNN1, ART1, COL8A1, ZNF442, FBXO21, H4C6, ZNF35, NDUFA8, CAAP1, EFCAB11, OGFOD2, CYREN, ZNF507, MELTF, UBR2, GMFB, TIMELESS, AFTPH, ENTPD7,
OR12D2, NIN, PLD1, SUZ12, STUB1, CCHCR1, MTMR8, APBB1, OTUD7B, CPNE3, CENPA, PSME2, MATN1, CACNG1, ARSB, CUTC, PRKAA1, RPL7A, SLC12A4, KRT9, RBMX2, CRYGD, NAV3, FRG1, PYCR1,
SIRPB1, MYF6, INPP5J, ARHGAP15, PARP12, PIGO, CDC20, PHLDB1, SEC24D, DMAC2L, PPP1R14B, POLR3F, IL17RC, TFIP11, WNT8B, LRCH4, HEXA-AS1, CRYBA1, DUX1, IFNA6, NAGA, CABP2, BABAM2, LOXL2, RPL7,
PPP1R2C, THTPA, RPS12, RPSA, MTHFR, NGDN, TFDP3, ATP2A2, SYDE1, RPS18, RPL3L, FLG, SEC22A, RPA1, PRRG4, PRKAR2A, GDF15, POU6F1, CDC25B, PCDHA5, HAX1, SCAF11, MGLL, RAD51, TMEM39A,
BTBD2, JPH2, SCNN1G, MFAP3, RNF8, G6PD, CDC14A, CLTB, DPYSL2, PKD2L1, AMELY, AZGP1P1, ANXA4, GPR176, H2AX, DOLPP1, PHC3, ESRRB, PIWIL1, TWF1, CHMP6, COPS3, ATAD3A, OAZ1, SNX29,
FGF3, KCNQ1DN, RAB35, FIRRM, ADAM20, RNASEH2A, SLC15A1, ZFP64, SCTR, LFNG, C11orf21, HOXB3, B4GALT4, COL18A1, KCNC2, DHX57, HUNK, ASPM, JMJD6, CCDC51, KRT76, ST3GAL2, DEGS1, RPE65, PCOLCE,
GDNF, ZNF234, CCNB2, MTA2, RDH8, TCP11L1, FAM149B1, RPLP1, GAB2, LOC100129648, PRKAA2, TOMM22, NR2F6, NCAPG2, CRYBB2, DYRK2, SLC5A5, IL24, SEC14L4, SMPD1, POLD4, HTR7P1, CEBPB, NUP85, CLGN,
SIGLEC7, CCDC70, PRSS53, ACAA2, FBXO7, LMO1, ENOPH1, TOLLIP, ZBP1, HAUS5, ARFRP1, RFPL1, PSPN, ITGA3, CRYBG2, RUSC1, WASHC3, KRT33A, LOC400084, MEST, KCNC3, KLK13, LRRC31, PFN1, CRYM,
TSR3, ETV4, HTR1D, SPAG5, UTP18, IRGC, BCL7B, PPAN, NEBL, CIAPIN1, CDC25C, SYNGR4, RAB30, KNTC1, LHX5, C12orf43, CENPF, C1orf35, TM9SF1, AIMP2, HKDC1, CRYGA, MYH6, UCN, GMPPA,
PCDH1, ETV3, KLK15, PXMP4, DIAPH3, MCUR1, ZNF384, ARAP1, MUC8, GATA1, PSMB10, EXOG, YIF1B, KIF1C, PSME1, ANXA1, MYCNOS, NAGLU, UXT, FOXO3, NUP155, SH3BP1, GTSE1, RMND5B, CDC42EP2

Gene set: MET knockdown 96h A549
